Organism: Homo sapiens
Source: Harmonizome dataset LINCS L1000 CMAP Chemical Perturbation Consensus Signatures
Set type: small molecule perturbation
Association: gene-small molecule associations by differential expression of gene following small molecule perturbation
Measurement: gene expression by L1000 assay

Increased expression (57):
- KIT (KIT proto-oncogene, receptor tyrosine kinase)
- PLSCR1 (phospholipid scramblase 1)
- ZDHHC6 (zDHHC palmitoyltransferase 6)
- NME7 (NME/NM23 family member 7)
- HPGDS (hematopoietic prostaglandin D synthase)
- ITGAE (integrin subunit alpha E)
- RAPSN (receptor associated protein of the synapse)
- IFNAR1 (interferon alpha and beta receptor subunit 1)
- DCAF6 (DDB1 and CUL4 associated factor 6)
- PRKACB (protein kinase cAMP-activated catalytic subunit beta)
- CHN1 (chimerin 1)
- SYK (spleen associated tyrosine kinase)
- CDS2 (CDP-diacylglycerol synthase 2)
- TUBA1A (tubulin alpha 1a)
- SKAP2 (src kinase associated phosphoprotein 2)
- NFKBIE (NFKB inhibitor epsilon)
- GUCY1A1 (guanylate cyclase 1 soluble subunit alpha 1)
- ARL3 (ARF like GTPase 3)
- TXNDC9 (thioredoxin domain containing 9)
- CD300A (CD300a molecule)
- CSN3 (casein kappa)
- GSTT2 (glutathione S-transferase theta 2 (gene/pseudogene))
- BMAL1 (basic helix-loop-helix ARNT like 1)
- PCYOX1 (prenylcysteine oxidase 1)
- GPC1 (glypican 1)
- LPAR3 (lysophosphatidic acid receptor 3)
- CALD1 (caldesmon 1)
- TMEM140 (transmembrane protein 140)
- CRYAB (crystallin alpha B)
- TBCC (tubulin folding cofactor C)
- PHACTR2 (phosphatase and actin regulator 2)
- DRC11 (dynein regulatory complex subunit 11)
- RIT1 (Ras like without CAAX 1)
- CDC25B (cell division cycle 25B)
- ADGRB3 (adhesion G protein-coupled receptor B3)
- PIK3CA (phosphatidylinositol-4,5-bisphosphate 3-kinase catalytic subunit alpha)
- GOLPH3L (golgi phosphoprotein 3 like)
- FKBP1B (FKBP prolyl isomerase 1B)
- ZNF132 (zinc finger protein 132)
- BBOX1 (gamma-butyrobetaine hydroxylase 1)
- PCDHB3 (protocadherin beta 3)
- GRAMD4 (GRAM domain containing 4)
- DISC1 (DISC1 scaffold protein)
- PHYHIP (phytanoyl-CoA 2-hydroxylase interacting protein)
- BTBD3 (BTB domain containing 3)
- PLEKHB1 (pleckstrin homology domain containing B1)
- STIM1 (stromal interaction molecule 1)
- DHX40 (DEAH-box helicase 40)
- ARPP19 (cAMP regulated phosphoprotein 19)
- THAP11 (THAP domain containing 11)
- CLEC2B (C-type lectin domain family 2 member B)
- ZFAND6 (zinc finger AN1-type containing 6)
- SV2A (synaptic vesicle glycoprotein 2A)
- POLDIP2 (DNA polymerase delta interacting protein 2)
- SC5D (sterol-C5-desaturase)
- MPC2 (mitochondrial pyruvate carrier 2)
- TRPS1 (transcriptional repressor GATA binding 1)

Decreased expression (68):
MRPS16 NFKB2 MT2A MAGEB1 SRSF6 GAPDH MAP6D1 ICAM1 CELSR3 LAS1L C9orf40 EXO1 DNA2 TMX2 TYW1 KCNJ1 RAVER2 TPTE HNRNPH3 PTGES GHRH PRPF4 UMOD IL21R CDH8
NDUFB2-AS1 ACYP1 ABTB2 RPL24 HIRIP3 SYCP2 CEP72 TOP3A TENM3 DLX2 RTEL1 ENTR1 PSMB7 RPL18 C3orf36 VDAC2 TRAF3 PREP NVL RNF32 CCR8 WBP11 TDRD3 MST1R ZNF384
GID4 VSTM4 PMPCA ALG3 CAD PPP1R26 POU4F1 NSUN6 BRCA1 GLE1 EGF ATP5MC2 POU4F2 HOXB7 NUP160 COPZ1 GEMIN4 RPL12

Gene set: BRD-K43049540
